ALKBH4
Homo sapiens, Harmonizome dataset CM4AI KOLF21J CRISPRi Gene Perturbation Atlas

alkB, alkylation repair homolog 4 (E. coli).  (NCBI Entrez Gene Database, 54784)

Set type: gene perturbation
Association: gene-gene perturbation associations by differential expression of gene A following perturbation of gene B
Measurement: gene expression by RNA-seq

Increased expression (245):
CRB1, HTR4, TMEM45B, MYEOV, TSPAN8, KCNH3, MESP1, IMPG1, NPR3, MOV10L1, PABPC1L2A, KCNN4, LST1, ZNF575, LILRB3, C17orf107, C1orf105, TGM2, PODN, TTC29, CAPN9, SGCA, MLIP, SPDEF, TUBB1,
SLC26A1, ADH1A, SSTR5, ARHGAP36, AIFM3, PRELP, AKR1C2, TMEM244, GRM6, HES7, OSR2, AADACL4, LRRC55, ST8SIA4, SLC39A4, FGF9, NMUR2, MRC1, LGALS2, TRPV5, ABCA4, TDO2, TRPC5OS, IL2RB, GAD2,
SPAG8, DDX53, KCNIP3, TMEM72, GMFG, SOWAHB, OTUD6A, TNFSF4, FAM167A, LRTM3, ANO3, PROX2, SMPX, ACSL5, TREX2, NHLH1, OR52E5, SPATA25, GCSAM, ROPN1B, NECTIN4, SQOR, CATSPERH, REELD1, CIMAP1B,
CFAP97D2, RAMACL, H3-7, CFAP141, H3-5, STYXL2, CSAG2, FGFBP1, VIT, TFPI, PCDHB13, NKX2-6, ACTL10, ZNF99, SYCP2, TMEM212, GGNBP2, AGT, MAG, OR8D4, CNTFR, CLDN22, SLC12A3, C1QTNF1, TLR4,
IL4, C1orf162, TMEM235, LIX1, KLRC2, RBP4, TCEA3, HOPX, C8orf89, CPZ, PROK1, SERPIND1, CEACAM16, SCGB1A1, PRAM1, SUN5, PLGLB2, DDX4, CYP24A1, FSHR, LRRC15, MUC13, GP1BB, IFITM5, CH25H,
CST7, CLRN1, GOLGA6D, CCL22, TMEM201, PKDREJ, RANBP3L, LRRC43, FIBIN, EBF3, NPPA, ZNF366, PRF1, ZC3H11D, ACTR3C, SERPINB3, TEX35, CCNA1, TTC22, MYOZ2, TMEM255A, UPK1B, SLC36A3, GALNT5, ICAM4,
GPD1, NPC1L1, ITGAD, NFE2, TMPRSS12, NNMT, SLC13A2, TH, RNF224, ITGAL, B4GALNT1, CDH17, CLPSL1, LRRC74B, TMEM31, APOL1, TMEM86A, PENK, SLC38A3, C11orf42, CACNA2D4, C4BPA, ARSA, CLTRN, FADS6,
PCDH20, CYP26A1, FCGR2A, NGEF, AP4B1, TONSL, SMIM19, SEPTIN5, ZNF236, PRMT2IP, EAF2, TRNP1, EIF3C, CRTC1, NSUN5, POT1, NUP37, TOX3, GPSM1, NECAB1, PGM1, GPR161, CYB561D1, INHBC, CPNE5,
TXNRD3, TLK2, NPM3, ALDH1A2, QSOX2, SLC2A4, DRC2, TECTA, GDI2, PSMC3IP, LINGO1, NPIPB5, TTC24, CHRM5, C9, HMGXB3, ST3GAL5, KCNQ3, BLZF1, SHB, FRMD1, SLC4A7, WASHC2C, MSH6, PSD2,
SLC36A1, TLL2, RPS9, TRIAP1, HS3ST2, TRA2A, GINS1, SAMD8, SEPTIN6, CPNE8, ZWILCH, PSMB6, EIF4G2, POLL, GDPD3, BTBD8, VWDE, SLC38A4, RELT, RASGRP1

Decreased expression (119):
- P2RX7 (purinergic receptor P2X 7)
- NPNT (nephronectin)
- KCNH1 (potassium voltage-gated channel subfamily H member 1)
- ADRA1D (adrenoceptor alpha 1D)
- TMEM191C (transmembrane protein 191C)
- MYO1H (myosin IH)
- WDR5B (WD repeat domain 5B)
- ATOSB (atos homolog B)
- RAD51AP2 (RAD51 associated protein 2)
- RFX4 (regulatory factor X4)
- STX11 (syntaxin 11)
- SIX3 (SIX homeobox 3)
- NXPE1 (neurexophilin and PC-esterase domain family member 1)
- OR14A16 (olfactory receptor family 14 subfamily A member 16)
- TNFSF10 (TNF superfamily member 10)
- SLC6A1 (solute carrier family 6 member 1)
- ROBO4 (roundabout guidance receptor 4)
- OPN1SW (opsin 1, short wave sensitive)
- RIMBP2 (RIMS binding protein 2)
- KIF19 (kinesin family member 19)
- CA7 (carbonic anhydrase 7)
- MADCAM1 (mucosal vascular addressin cell adhesion molecule 1)
- ADH6 (alcohol dehydrogenase 6 (class V))
- TBC1D3L (TBC1 domain family member 3L)
- HLA-DOB (major histocompatibility complex, class II, DO beta)
- ALX4 (ALX homeobox 4)
- RHCE (Rh blood group CcEe antigens)
- SLC2A2 (solute carrier family 2 member 2)
- RGPD4 (RANBP2 like and GRIP domain containing 4)
- CCDC170 (coiled-coil domain containing 170)
- ADAM2 (ADAM metallopeptidase domain 2)
- XKR3 (XK related 3)
- CXCR2 (C-X-C motif chemokine receptor 2)
- CHCT1 (CHD1 helical C-terminal domain containing 1)
- S100Z (S100 calcium binding protein Z)
- OTOF (otoferlin)
- GCOM1 (GCOM1, MYZAP-POLR2M combined locus)
- SLC12A4 (solute carrier family 12 member 4)
- UNC93B1 (unc-93B1 regulator of TLR signaling)
- DMXL1 (Dmx like 1)
- TRIM23 (tripartite motif containing 23)
- TMEM167A (transmembrane protein 167A)
- COL6A3 (collagen type VI alpha 3 chain)
- PLPPR4 (phospholipid phosphatase related 4)
- PTBP2 (polypyrimidine tract binding protein 2)
- ZRANB2 (zinc finger RANBP2-type containing 2)
- IGSF1 (immunoglobulin superfamily member 1)
- DCUN1D1 (defective in cullin neddylation 1 domain containing 1)
- ADAMTSL2 (ADAMTS like 2)
- POU2F3 (POU class 2 homeobox 3)
- MTR (5-methyltetrahydrofolate-homocysteine methyltransferase)
- GPR173 (G protein-coupled receptor 173)
- C19orf81 (chromosome 19 open reading frame 81)
- C20orf203 (chromosome 20 open reading frame 203)
- TMPRSS5 (transmembrane serine protease 5)
- TRPV2 (transient receptor potential cation channel subfamily V member 2)
- HMBS (hydroxymethylbilane synthase)
- ZNF618 (zinc finger protein 618)
- VAT1 (vesicle amine transport 1)
- GRK4 (G protein-coupled receptor kinase 4)
- CKLF (chemokine like factor)
- ENY2 (ENY2 transcription and export complex 2 subunit)
- ZNHIT6 (zinc finger HIT-type containing 6)
- RAP1GDS1 (Rap1 GTPase-GDP dissociation stimulator 1)
- CZIB (CXXC motif containing zinc binding protein)
- HMG20B (high mobility group 20B)
- TRIM22 (tripartite motif containing 22)
- HNRNPC (heterogeneous nuclear ribonucleoprotein C)
- CALML4 (calmodulin like 4)
- MMP26 (matrix metallopeptidase 26)
- ADCK5 (aarF domain containing kinase 5)
- RASD2 (RASD family member 2)
- LBP (lipopolysaccharide binding protein)
- SPATC1 (spermatogenesis and centriole associated 1)
- RGS7BP (regulator of G protein signaling 7 binding protein)
- ZNF837 (zinc finger protein 837)
- VSTM2A (V-set and transmembrane domain containing 2A)
- AKR1C1 (aldo-keto reductase family 1 member C1)
- ZNF592 (zinc finger protein 592)
- ZGLP1 (zinc finger GATA like protein 1)
- HPSE (heparanase)
- MAVS (mitochondrial antiviral signaling protein)
- FSTL5 (follistatin like 5)
- PACS1 (phosphofurin acidic cluster sorting protein 1)
- CKS1B (CDC28 protein kinase regulatory subunit 1B)
- UEVLD (UEV and lactate/malate dehyrogenase domains)
- BBOF1 (basal body orientation factor 1)
- CREM (cAMP responsive element modulator)
- SLC39A13 (solute carrier family 39 member 13)
- RNF121 (ring finger protein 121)
- DSN1 (DSN1 component of MIS12 kinetochore complex)
- TCOF1 (treacle ribosome biogenesis factor 1)
- EPHA7 (EPH receptor A7)
- BTBD3 (BTB domain containing 3)
- TRPS1 (transcriptional repressor GATA binding 1)
- FAAP100 (FA core complex associated protein 100)
- PDE6D (phosphodiesterase 6D)
- OAZ1 (ornithine decarboxylase antizyme 1)
- ACTRT3 (actin related protein T3)
- HNRNPH3 (heterogeneous nuclear ribonucleoprotein H3)
- EMG1 (EMG1 N1-specific pseudouridine methyltransferase)
- SPTBN2 (spectrin beta, non-erythrocytic 2)
- ERLEC1 (endoplasmic reticulum lectin 1)
- CCDC124 (coiled-coil domain containing 124)
- CCDC86 (coiled-coil domain containing 86)
- SPRED3 (sprouty related EVH1 domain containing 3)
- SHISAL2B (shisa like 2B)
- RALGAPB (Ral GTPase activating protein non-catalytic subunit beta)
- TSPAN17 (tetraspanin 17)
- MAP7 (microtubule associated protein 7)
- ZDHHC4 (zDHHC palmitoyltransferase 4)
- MSRB1 (methionine sulfoxide reductase B1)
- ZFP62 (ZFP62 zinc finger protein)
- FAM217B (family with sequence similarity 217 member B)
- ZSCAN18 (zinc finger and SCAN domain containing 18)
- TRDN (triadin)
- LRRC39 (leucine rich repeat containing 39)
- SLC27A1 (solute carrier family 27 member 1)
- MAP2K4 (mitogen-activated protein kinase kinase 4)
